Silenced gene: LIG1
Species: Homo sapiens
Database: CM4AI KOLF21J CRISPRi Gene Perturbation Atlas, Harmonizome

Up-regulated genes (221):
ACKR3, ACTR3C, ACY3, ADAMTSL5, ADGRA1, AGBL4, AKR1C8, ALG2, ANKRD33, ANPEP, APOA5, APOL1, AQP7, ATG9B, ATRIP, BHLHA9, BHLHE40, BTBD17, C15orf62, C16orf78, C6orf118, CA6, CALCA, CAPS, CASQ1,
CAVIN2, CCBE1, CCDC42, CD300E, CD8B, CD8B2, CD93, CEACAM21, CELA1, CELA3A, CES4A, CHI3L2, CHRNA6, CHTF18, CIB4, CIROZ, CLDN34, CLEC20A, CLRN2, CPM, CROCC2, CRTC2, CTNNA2, CTRC, CXCL1,
CXCR2, DCPS, DEFB109B, DHRS4, DHX40, DIPK1C, DIRAS2, DPF1, DPP9, DRICH1, EIF5, EPCIP, EPN3, EXOC1L, EXOC3, F7, FAM135B, FAM181B, FAM20A, FCER1G, FGL2, FKBP1A, FRMPD1, GC, GCNA,
GCNT3, GJA10, GJC2, GJD4, GNG5B, GNRH2, GOLGA6L9, GOLGA8J, GPC3, GPR52, GPR55, GPRC5D, GRXCR2, GSTT4, GXYLT2, H1-6, H3C13, HNF4A, HRCT1, ICAM2, IL18R1, IL1A, IL1R1, IL1RAPL1, IL40,
INHBC, IREB2, IZUMO1R, KCNA5, KIF4B, KISS1, KRTAP5-11, LAMP5, LCN15, LEFTY2, LIMS3, LRRIQ4, LTA, LYG2, MAJIN, MAN1B1, MAOA, MAPK11, MCM3, MCTS1, MEIG1, MEPE, MFN2, MORC1, MSANTD1,
NAA38, NCR3, NHERF4, NHLRC1, NLRP6, NME3, NOG, NRROS, NT5DC4, NUTM2F, NXPH4, OCEL1, OOSP1, OR11H4, OR2W3, OR9H1, OSGIN1, P2RX3, PADI1, PASD1, PCDHGA4, PCDHGB5, PCSK7, PIGW, PLCD3,
PLN, PON1, PPEF2, PPP1R3G, PRB2, PRM1, PTGER1, RD3, RHOBTB1, RHOXF2, RIMBP2, RNASE10, RNF113A, RSPH10B, SBSN, SCGN, SEPTIN14, SFTPB, SGCA, SGPP2, SHC4, SHISA7, SIGLEC9, SIX2, SLC20A2,
SLC25A51, SLC32A1, SLC39A5, SLC51B, SLC6A17, SOST, SOWAHB, SPDYE16, SPHK1, SPIC, SPMIP1, SPMIP11, SRPX2, STAM, STMN2, SYT15B, TAS2R31, TBC1D12, TBX3, TECTB, TFRC, TGM1, TMC8, TMEM139, TMEM176A,
TMEM212, TMEM88, TMPRSS11A, TNFRSF6B, TNFSF15, TOP3A, TRABD2A, TRADD, TRIM14, TRIM31, TRIM50, TRIM60, USP51, UTS2, WDR97, WNT8B, WWTR1, ZCCHC12, ZNF354B, ZNF460, ZNF575
